Set: Single-Cell Epigenomics Maps Continuous GSE96772 3
Species: Homo sapiens
Database: Enrichr library RNAseq Automatic GEO Signatures Human
Study: GSE96772
Set type: genes differentially expressed between conditions of a GEO RNA-seq study

Up-regulated or higher (250):
WDR45B, IL4R, MT-ATP6, SOD2, MAPK8IP3, SAT1, SMN1, BEX1, HACL2, ACSL1, TSPYL2, RGPD6, CARD19, ADGRE5, YTHDF1, NKTR, AHNAK, OGT, CSF3R, STAT3, ORC6, RBM25, CPXM1, HLA-DRB3, SF1,
RNF125, BRD2, MICALL1, ELL2, TAMALIN, PKD1P5, MYO15B, LMNA, EWSR1, TFRC, PHYKPL, ATP8B4, GNA15, GRB10, ABL1, AC115115.4, SNRNP70, SIPA1L2, NPIPA3, DHX36, CLK1, TRMT2A, CDAN1, PDE1B, NUFIP2,
STIMATE-MUSTN1, TRAF5, SIVA1, MUC6, ATG16L1, PFKFB3, SREK1, CAPN15, MYADM, TRIM11, DYNC1LI2, CNKSR3, SRSF11, PELI1, SRSF10, PTK2B, NPIPB5, DGKD, DDX5, MAN2A2, AHCTF1, VPS16, MT-ND6, KMT2B, GOLGA8B,
MTRNR2L12, SMG1, TAF1C, CDK16, ADAM15, QTGAL, ACAD11, ANXA1, SRRM2, TMEM45A, ILF3, MTND6P3, RBM5, EIF4A1, MT-ND4L, SEC14L1, SFPQ, SETD4, PER2, CSRNP1, PTPRE, BHLHE40, SLC25A37, MXD1, MX2,
WNT4, LRP8, KCNJ11, GLUL, MT-CO1, HEG1, SCN4A, CHAF1A, ARHGAP9, SYAP1, ALOX12B, PPP1R12C, MORC4, LITAF, MT-ATP8, CHD1, EIF5, RABGGTB, GNRHR2, ZPR1, MT-ND1, CORO7-PAM16, PARP8, MTRNR2L1, RIPK3,
THEMIS2, C2CD3, PIM1, RALGDS, WDR90, RBM39, DDX55, SLC2A3, BLOC1S6, RBBP6, PHF1, HSPA1L, MTCO3P12, SOCS3, DDX3Y, NPIPB4, HAPSTR1, LENG8, TNFAIP3, P2RY11, DDX39B, WHRN, RP11-1212A22.4, LY6G5B, CSF2RB,
SMG5, EIF4A2, MIPOL1, SUGP2, KDM3A, FHIP2A, IQCN, ARAF, PROCA1, LRRFIP1, AKAP13, RPL9, CTNNB1, RNF19B, EIF4G2, WDR74, CSNK1D, VASP, GOLGA6L17P, FCGR2C, MCL1, CFAP144P1, CDH4, ABC13-47488600E17.1, CHD2,
CCDC57, EGR1, PILRB, YJEFN3, TARBP1, NPIPA1, ATXN3, ADAMTSL4, MTATP6P1, GOLGA8A, AP000769.1, TMEM198B, MT-CYB, TPM2, ATP6V0B, SUSD2, CH507-42P11.8, AC073333.1, MAP3K12, ABCA13, PTPN7, MTND4P12, FOSL2, HSH2D, NXF1,
HLA-DRB4, RSRC2, SDHAP1, RSKR, NAMPT, PANX2, RHOT2, GOLGA6L5P, POLR1C, PPRC1, PNP, MT-ND4, NBEAL2, MT-CO3, MX1, IDS, NUP153, PABPC1L, IRF9, WHAMMP3, SLC17A9, KMT2E, LDLR, ZNF875, WDR62,
MSH5, PCF11, CYTH1, NPIPB3, JMJD1C, BTAF1, MT-ND5, ANKRD36B, HIPK1, ATF4, RP11-235E17.2, SPDYE2, DNAJB6, NOP9, FNBP4, MT-ND2, PRUNE2, LUC7L, RREB1, SRSF6, LRRK1, CCNL1, PI4KAP2, KCND1, RP11-188C12.2

Down-regulated or lower (250):
AAMDC, AC004057.1, AC010970.2, ACAA2, ACOT7, ACTB, ACTG1, ACTR2, ADA2, AFF1, AIF1, ANP32A, ANP32B, APEX1, AREG, ARHGAP35, ARHGDIB, ARHGEF6, BCL11A, BTG2, CANX, CAP1, CAPNS1, CARD8, CASK,
CBFA2T3, CCNI, CD34, CD38, CD44, CD74, CD84, CDK6, CDKN1A, CHD4, CHTF8, CNOT1, CPA3, CSDE1, CSF1R, CTSG, CTSW, CXCR4, DEK, DNTT, DPYSL2, EBF1, EEF1A1, EEF1B2, EEF1G,
EEF2, EIF3C, EIF3E, EIF3L, EIF4B, ERAP2, ERP29, ESYT2, ETV6, EVI2B, FKBP1A, GLIPR1, GNAS, GNPTAB, GOLGA8O, GPA33, GPR183, GSTM1, GTF2A1, GTF3A, H1-2, H1-3, H1-4, H2AC13, H2AC16,
H2AZ1, H3-3B, H3C2, H4C5, HADHA, HLA-C, HLA-DPA1, HLA-DPB1, HLA-DRA, HLA-DRB1, HLA-DRB5, HMGA1, HMGB2, HMMR, HNRNPA2B1, HNRNPU, HNRNPUL2-BSCL2, HSP90AA1, HSP90AB1, HSP90B1, IFITM3, IGLL1, IGSF10, IQGAP1, IRF2BP2,
IRF8, KAT6B, KIAA1143, KIF2A, KIT, KLF10, KLHDC8B, LAMP2, LARP1, LASP1, LCP1, LMO2, LNPEP, LRRC8C, LTB, LY6E, LYZ, MACF1, MAPRE2, MARVELD1, ME2, MKI67, MNDA, MPO, MRFAP1,
MS4A3, MT1X, MTCO1P15, MTND1P23, MTND2P28, MTRNR2L8, MYB, NAP1L1, NBR1, NCKAP1L, NCOA4, NIN, NPM1, NREP, NSA2, NUCKS1, NUCLEOLIN, OST4, P2RY8, PABPC1, PCM1, PDE4B, PDIA3, PDIA6, PECAM1,
PIK3C2B, PLCG2, PLEK, PLOD1, PLXNC1, PNRC1, PRIM1, PRKDC, PRSS2, PRTN3, PSAP, PTMA, PXDN, RAC2, RASD1, RHOA, RNASE2, RNASE3, RP11-632K20.2, RPA1, RPL10, RPL10A, RPL11, RPL12, RPL13,
RPL13A, RPL14, RPL15, RPL19, RPL22, RPL23, RPL23A, RPL26, RPL27A, RPL28, RPL3, RPL30, RPL31, RPL34, RPL35A, RPL37, RPL37A, RPL38, RPL4, RPL41, RPL5, RPL6, RPL7, RPL7A, RPL9P8,
RPLP2, RPS10, RPS11, RPS12, RPS13, RPS15, RPS15A, RPS17, RPS2, RPS20, RPS23, RPS24, RPS25, RPS26, RPS27, RPS27A, RPS3, RPS3A, RPS4X, RPS6, RPS7, RPS8, RPSA, SELL, SERPINB8,
SGK1, SH3BGRL, SIK1, SIRPB1, SMARCC1, SMC3, SNX22, SRGN, TECR, TNRC6B, TOP2A, TP53, TPP1, TPT1, TRIM14, TUBA1B, TUBB, TXNIP, WASF2, WIPF1, YBX1, ZC3H13, ZFP36, ZFP36L2, ZMYM3
